Organism: Homo sapiens
Source: Enrichr library LINCS L1000 Chem Pert
Set type: genes differentially expressed after treatment with a drug or compound
Resource: https://clue.io/

Up-regulated or higher (152):
AKR1C3, GAS1, OBSL1, C1RL, TENT5A, ASS1, TNFAIP2, KRT17, BNIP3L, VDAC1, LXN, CDK5R1, GOLGB1, NDRG1, TMT1A, TXNIP, CYFIP2, KLHL24, ANXA4, PCK1, GPX4, H2AC25, TUG1, EIF1AY, DNAJC12,
CHGB, H2BC12, RPL31, IFITM2, ADAMTS5, MAST4, APPL2, PTPRM, GRAMD2B, KDM5D, TCF25, CCDC92, ZNF277, TRAPPC6A, AKR1C2, ZNF83, PYCARD, AKR1C1, TIPARP, SPINK1, H2BC5, BTG1, PAWR, ABAT, PDZK1,
SCAMP1, PROS1, RPL28, FZD7, SCGB2A2, SLC1A1, CRYAB, LETMD1, DDX3Y, FOXO4, H2AC6, CAMLG, EPS8L2, MAP3K8, POLD4, GBP2, FEZ1, PNRC1, CFB, TFF1, WDR45, NR4A2, FDXR, BTG2, GAA,
P4HTM, RARRES1, EID1, NRIP1, BHLHE41, AMIGO2, MINDY1, ORAI3, GOLGA8A, LY75, ATP2B1, FOXN3, HLA-DQA1, TIMP1, ABCC3, TGFBR3, TRIM22, ERBB2, PSMB8, HBP1, PGLS, PPL, FOLR1, IDUA, DSP,
NNMT, SIK1, HOXA5, PERP, SAT1, SOX4, YPEL5, GOLGA8H, TRIM29, DDX17, HLA-E, DDB2, F13A1, HLA-DMA, SKAP2, BSG, ZMAT3, USP9Y, OPTN, APOD, FOSL2, INSM1, FAM8A1, MYO6, ZNF91,
ABCG1, CCNG1, TNFRSF10B, CALCOCO1, TST, GSTT1, SPATA20, TTC39A, IGBP1, TOX3, CYP1B1, MXI1, IRS2, H3-3B, LEPR, BBX, FAS, CDKN1C, TSKU, PLXNB2, SLC39A6, HPGD, CLU, IFITM1, RSRP1,
CCNG2, IER5

Down-regulated or lower (144):
RFC3 PRIM1 NCAPH CEP55 CHEK1 RGS2 ABCE1 RAD51AP1 CDCA4 LYZ CCL2 KIF4A KIF15 RAD51 HLA-DQA1 ASPM PBK RRM2 STRA13 GINS2 CDC25A MAGEA3 KIF18B MCM4 CDK1
PSMC3IP MCM10 PHLDA1 KIF11 DSCC1 GRWD1 VRK1 CXCL8 TFRC GGH POLE2 EIF5A ATAD2 MKI67 MAD2L1 MCM2 CXCL1 ECT2 PDSS1 SPC25 IGL KIF14 DLGAP5 ATP6V0B ZWINT
GINS1 CENPN STIL CCND1 MCM3 XIST CENPE IL13RA2 DKK1 EMG1 SPDL1 TK1 NCAPG2 BRCA1 UBE2C MELK MYBL2 TPX2 CDC6 IFRD2 RRP15 AURKB HJURP NEIL3 CCNA2
PYCR1 RAD54B DHFR EXO1 FOXM1 OIP5 SHCBP1 WDHD1 CKS1B CENPU GINS3 MSLN YKT6 NOP16 TIMELESS TIPIN PHGDH NCAPG RFC4 CDC20 BUB1 CSE1L EIF4EBP1 IGFBP5 FEN1
PRC1 HSPA1A MRTO4 RFC5 ORC6 FANCI MCM5 CDK2 BIRC5 EMP1 HES1 GTSE1 MCM6 HBB RMI1 NOLC1 TOP2A GLIPR1 RFC2 EXOSC8 ID3 LSM3 PLK4 RUBCNL SMAD1
NOC3L DCK TRIP13 CENPA S100A9 E2F8 DUSP6 UCHL5 POLA2 ITGAE DTL KIF23 NEK2 ODC1 COL1A2 PSMD12 ID1 TTK SMC2

Gene set: LJP006 A549 24H-AZD-7762-10
